Organism: Mus musculus
Source: Enrichr library RNAseq Automatic GEO Signatures Mouse
Set type: genes differentially expressed between conditions of a GEO RNA-seq study

Up-regulated or higher (250):
Slc28a2, Ivd, Adamts15, Lsmem1, Pcdh17, Mdc1, Ccdc15, Myh10, Cdk5rap2, Zfp367, Uqcrfs1, Col24a1, Akr1b10, Ints10, Pbx3, Nrp2, Susd5, Sccpdh, Kcng2, Pidd1, Clcn1, Has3, Ybx2, Osbpl6, Hmgn5,
Paip2b, Coxfa4, Tmem255b, Or2y7, Ccdc171, Map2k6, Pcdh12, Mrpl3, Igdcc4, Sfrp1, Papln, Gstt2, Tnni3k, Atp5me, Atp5mc1, Nhs, Gm12892, Eps8l3, Jcad, Mme, Tcf15, Dna2, Mdga2, Aplnr, Rasgrp3,
Polr1e, Gpi-ps, Ahrr, Zfp41, Clec2l, Mkks, Pik3r6, Ky, Rbm43, Map3k4, Scml2, Arhgap33, Rrm1, Tceal1, Slc9a5, Pde8a, Kif27, Fam81a, Sema6a, Cisd1, Mgme1, Nlrp5-ps, Mpp2, Slc9a2, Limch1,
GM9864, Cuzd1, Esco2, Epb41l4b, Insig1, Sez6l2, Mrps35, Atpaf2, Mfap5, Akap5, Metap1d, Eef1a2, Necab1, Col14a1, H2az2, Ogdh, Tspan13, Cdc7, Plekhh1, Ckmt2, Nrk, Neurl1b, Lyrm7, Tomm7, Hint2,
Plxnb1, Cadm4, Hint1, Bcl6b, Arhgap18, Fgf11, Crhr2, Cep70, Fanci, Gchfr, Trhde, Spice1, Ethe1, Etl4, Fanca, Acat1, Ephb1, Fat3, Rtn4rl1, E2f1, Ralgps2, Tlcd4, Zwilch, Tenm4, Fam222a,
Adamtsl3, Dnph1, Ciroz, Dchs1, Pnkd, Ebf2, Racgap1, Usp11, Rtn1, Scube1, Tcf24, Mrpl42, Tst, Kcna6, Hpdl, Zfhx2, Acvr1c, Bola3, Kntc1, Chst7, Map3k5, Prelp, Nos2, Stmn1, Fads1,
Actr3b, Atp5mf, Gm7658, Sox7, L3hypdh, Fig4, Cox20, Gal3st2c, Bard1, Dele1, Dnm1, Mmrn1, Coa3, Prob1, Plce1, Ccn3, Egflam, 2700049A03Rik, Stxbp4, Kcnn3, Col8a2, Cep57l1, Reep5, Usp54, Rad51c,
Asxl3, Shmt1, Plaat3, Arhgap28, Enho, Ndufa11, Reln, Apoo-ps, Ccdc167, Tjp1, Adamts3, Ckb, Ccnd2, Mamstr, Ganc, Cep72, Atp5pb, Ptprm, Acaa2, Rgs7bp, Cpap, Lpar3, Dipk2b, Ppp1r1b, Psip1,
Fh1, Gpc2, Gprasp3, Trmt9b, Uqcrc2, Tcea3, Clstn2, Kank4, Ube2t, Odf2l, Slc26a3, Slc22a23, D630003M21Rik, Gimap4, Plekhg1, Ttll1, Mdga1, Agap1, Lin9, Cox6b1, Scrn2, Tdrd12, Nnt, Tctn3, Mpdz,
Cpa3, Dnajc15, Epb41l4a, Ctc1, Nudt2, Atp5pf, Fabp3, Pld6, Cfap20dc, Mtrfr, Sema3c, Abca8b, Nova1, Ptprs, Ston2, Lrrc20, Cacng6, Syne2, Dok4, Asb10, Myo5c, Slc2a12, Nt5c1a, Tnxb, Fsd2

Down-regulated or lower (250):
9530068E07Rik AB124611 Ace Acer2 Actn1 Adam8 Ahnak2 AI607873 Amigo2 Anxa2 Aopep Apbb1ip Apobr Arg1 Arg2 Arid3a Asns Atp6v1b2 Atp8b4 Baiap2 BC100530 Bcl2a1b Bcl6 Bmper Bnip3
Btk C5ar1 C5ar2 Ca13 Capg Card9 Casp4 Ccl2 Ccl4 Ccl6 Ccl7 Ccl9 Ccn2 Ccr1 Ccr5 Cd14 Cd200r1 Cd300lf Cd33 Cd44 Cd53 Cebpb Cfap69 Ch25h Chi3l1
Chil3 Chst11 Clec4d Clec4e Clec4n Clec5a Clec7a Clu Col12a1 Csf2rb Csf2rb2 Csf3r Cstdc4 Ctsd Ctsl Cxcl2 Cxcr2 Cyp1b1 Cyp4f18 Cyth4 Dhrs9 Dpep2 Dusp4 Dusp5 Ecm1
Ednrb Efhd2 Egr2 Eif1a Enc1 Eno2 Enpp2 Epha2 Ereg Errfi1 F5 Fcgr1 Fcgr2b Fcgr4 Fermt3 Fgd3 Fgr Fos Fosl2 Fpr2 Fst Ftl1 Fxyd5 Gem Gla
Glipr1 GM14548 Gm9923 Gnl3 Gpr160 Gpr35 Hal Havcr2 Hck Hcn1 Hmga1b Hmga2 Hmox1 Hsd11b1 Htr1b Ifi202b Ifi204 Ifi211 Igfbp3 Igsf11 Ikbke Il18rap Il1b Il1r1 Il1rn
Il6ra Il7r Inhbb Ipcef1 Itgam Itgax Itgb3 Jade2 Junb Kcne4 Lamc2 Lgals3 Lilra6 Lilrb4a Lilrb4b Lox Lrp8 Ly6a Ly6c1 Maff Man1a Man2a1 Masp1 Mcoln2 Mctp1
Mgarp Mmp9 Mpeg1 Ms4a4a Ms4a6c Ms4a6d Msn Msr1 Mvp Myd88 Ncf1 Ncf2 Ncf4 Nckap1l Nfam1 Nfkbiz Nlrp3 Myc Nrip3 Nt5e Nus1 Osmr Pak3 Pappa Pfkfb3
Pgap6 Pik3r5 Pirb Pla2g7 Plac8 Plaur Plek Plekho2 Ppbp Prmt2ip Prnp Ptafr Ptgs2 Ptpn6 Ptpre Rab27b Rab32 Rbm47 Rgs1 Rhou Rassf4 Runx1 S100a8 Sat1 Selp
Serpina3g Serpina3h Serpina3i Serpinb1a Serpinb1c Serpinb6b Serpine1 Sgms2 Sirpb1c Slc11a1 Slc15a3 Slc16a3 Gda Slc37a2 Slc39a6 Slc41a2 Slfn2 Slfn4 Socs3 Sphk1 Spire1 Srgn Steap1 Steap2 Stfa2
Sycp1 Tasl Tasl2 Tfec Tfpi2 Tgfbi Thbs1 Thsd7a Timp1 Tlr13 Tlr2 Tnc Tnfaip6 Tnfrsf23 Togaram2 Lcp1 Trf Tyrobp Uck2 Vmp1 Wfdc17 Xirp2 Zbtb16 Zbtb8b Zfp365

Gene set: Seq Regenerating Hearts Successful GSE108493 1
Study: GSE108493
